3hr mefenamic acid
Rattus norvegicus, Enrichr library TG GATES 2020

Set type: genes differentially expressed in rat or human cells and tissues after a compound
Resource: https://toxico.nibiohn.go.jp/english/

Genes (30):
- Acox2 (acyl-CoA oxidase 2)
- Akr1d1 (aldo-keto reductase family 1, member D1)
- Als2cl (ALS2 C-terminal like)
- Cd14 (CD14 molecule)
- Cemip2 (cell migration inducing hyaluronidase 2)
- Chtf18 (chromosome transmission fidelity factor 18)
- Creg1 (cellular repressor of E1A-stimulated genes 1)
- Cstpp1 (centriolar satellite-associated tubulin polyglutamylase complex regulator 1)
- Cyp17a1 (cytochrome P450, family 17, subfamily a, polypeptide 1)
- Cyp8b1 (cytochrome P450 family 8 subfamily B member 1)
- Fan1 (FANCD2 and FANCI associated nuclease 1)
- Garnl3 (GTPase activating Rap/RanGAP domain-like 3)
- Gpd2 (glycerol-3-phosphate dehydrogenase 2)
- Hsd3b7 (hydroxy-delta-5-steroid dehydrogenase, 3 beta- and steroid delta-isomerase 7)
- Ifi44l (interferon-induced protein 44-like)
- Ildr2 (immunoglobulin-like domain containing receptor 2)
- Jun (Jun proto-oncogene, AP-1 transcription factor subunit)
- Knstrn (kinetochore-localized astrin/SPAG5 binding protein)
- Nedd9 (neural precursor cell expressed, developmentally down-regulated 9)
- Nr0b2 (nuclear receptor subfamily 0, group B, member 2)
- Nup58 (nucleoporin 58)
- Phldb2 (pleckstrin homology-like domain, family B, member 2)
- Pip4p2 (phosphatidylinositol-4,5-bisphosphate 4-phosphatase 2)
- R3hdm2 (R3H domain containing 2)
- Scpep1 (serine carboxypeptidase 1)
- Sqle (squalene epoxidase)
- Sqor (sulfide quinone oxidoreductase)
- Tspyl4 (TSPY-like 4)
- Zfp367 (zinc finger protein 367)
- Zfp618 (zinc finger protein 618)
